Organism: Homo sapiens
Source: Enrichr library LINCS L1000 Chem Pert
Set type: genes differentially expressed after treatment with a drug or compound
Resource: https://clue.io/

Up-regulated or higher (108):
- AASS (aminoadipate-semialdehyde synthase)
- ABCA4 (ATP binding cassette subfamily A member 4)
- ABCC4 (ATP binding cassette subfamily C member 4 (PEL blood group))
- ABCC6 (ATP binding cassette subfamily C member 6)
- ABL1 (ABL proto-oncogene 1, non-receptor tyrosine kinase)
- ACTB (actin beta)
- ADCY2 (adenylate cyclase 2)
- ADH5 (alcohol dehydrogenase 5 (class III), chi polypeptide)
- ADRA2A (adrenoceptor alpha 2A)
- AKT1 (AKT serine/threonine kinase 1)
- APMAP (adipocyte plasma membrane associated protein)
- APOE (apolipoprotein E)
- ARHGAP28 (Rho GTPase activating protein 28)
- ARHGAP33 (Rho GTPase activating protein 33)
- ATG9A (autophagy related 9A)
- ATP2B3 (ATPase plasma membrane Ca2+ transporting 3)
- ATP2C1 (ATPase secretory pathway Ca2+ transporting 1)
- B9D2 (B9 domain containing 2)
- BATF (basic leucine zipper ATF-like transcription factor)
- BBS9 (Bardet-Biedl syndrome 9)
- C2CD5 (C2 calcium dependent domain containing 5)
- C5 (complement C5)
- CA12 (carbonic anhydrase 12)
- CACYBP (calcyclin binding protein)
- CBFA2T2 (CBFA2/RUNX1 partner transcriptional co-repressor 2)
- CBLL1 (Cbl proto-oncogene like 1)
- CCDC92 (coiled-coil domain containing 92)
- CDC14B (cell division cycle 14B)
- CDC25B (cell division cycle 25B)
- CDHR1 (cadherin related family member 1)
- CDK10 (cyclin dependent kinase 10)
- CDK2 (cyclin dependent kinase 2)
- CDKN2D (cyclin dependent kinase inhibitor 2D)
- CEP72 (centrosomal protein 72)
- CFAP45 (cilia and flagella associated protein 45)
- CHRDL1 (chordin like 1)
- CIZ1 (CDKN1A interacting zinc finger protein 1)
- CLCN7 (Cl-/H+ antiporter 7)
- CLTA (clathrin light chain A)
- CPA4 (carboxypeptidase A4)
- CREB3L1 (cAMP responsive element binding protein 3 like 1)
- CRISP1 (cysteine rich secretory protein 1)
- CRISP3 (cysteine rich secretory protein 3)
- CYP2W1 (cytochrome P450 family 2 subfamily W member 1)
- DCAF10 (DDB1 and CUL4 associated factor 10)
- DCAF11 (DDB1 and CUL4 associated factor 11)
- DCK (deoxycytidine kinase)
- DDX4 (DEAD-box helicase 4)
- DLGAP1 (DLG associated protein 1)
- DNAJC9 (DnaJ heat shock protein family (Hsp40) member C9)
- DSG2 (desmoglein 2)
- ECEL1 (endothelin converting enzyme like 1)
- EDDM3B (epididymal protein 3B)
- ENPP1 (ectonucleotide pyrophosphatase/phosphodiesterase 1)
- EP400 (E1A binding protein p400)
- EPM2A (EPM2A glucan phosphatase, laforin)
- ERAL1 (Era like 12S mitochondrial rRNA chaperone 1)
- ERLIN1 (ER lipid raft associated 1)
- FLJ42627 (uncharacterized LOC645644)
- GADD45B (growth arrest and DNA damage inducible beta)
- GATD3 (glutamine amidotransferase class 1 domain containing 3)
- GHR (growth hormone receptor)
- GNG5 (G protein subunit gamma 5)
- GPER1 (G protein-coupled estrogen receptor 1)
- GRID2 (glutamate ionotropic receptor delta type subunit 2)
- GRN (granulin precursor)
- GUF1 (GTP binding elongation factor GUF1)
- HBB (hemoglobin subunit beta)
- HCCS (holocytochrome c synthase)
- HLA-DRA (major histocompatibility complex, class II, DR alpha)
- HNRNPA3 (heterogeneous nuclear ribonucleoprotein A3)
- HSD17B11 (hydroxysteroid 17-beta dehydrogenase 11)
- HTR2C (5-hydroxytryptamine receptor 2C)
- HTR3A (5-hydroxytryptamine receptor 3A)
- IDH3A (isocitrate dehydrogenase (NAD(+)) 3 catalytic subunit alpha)
- IQGAP1 (IQ motif containing GTPase activating protein 1)
- JUN (Jun proto-oncogene, AP-1 transcription factor subunit)
- KAZN (kazrin, periplakin interacting protein)
- MPC2 (mitochondrial pyruvate carrier 2)
- NAXD (NAD(P)HX dehydratase)
- NKAPD1 (NKAP domain containing 1)
- NOTCH1 (notch receptor 1)
- NPRL2 (NPR2 like, GATOR1 complex subunit)
- NQO2 (N-ribosyldihydronicotinamide:quinone dehydrogenase 2)
- P2RY14 (purinergic receptor P2Y14)
- P2RY2 (purinergic receptor P2Y2)
- PAX4 (paired box 4)
- PLCE1 (phospholipase C epsilon 1)
- PLXDC1 (plexin domain containing 1)
- POLE2 (DNA polymerase epsilon 2, accessory subunit)
- PPP1R17 (protein phosphatase 1 regulatory subunit 17)
- PRKAG2 (protein kinase AMP-activated non-catalytic subunit gamma 2)
- RBCK1 (RANBP2-type and C3HC4-type zinc finger containing 1)
- RBM15B (RNA binding motif protein 15B)
- RNASEH2A (ribonuclease H2 subunit A)
- RRP8 (ribosomal RNA processing 8)
- SLC2A6 (solute carrier family 2 member 6)
- SORBS3 (sorbin and SH3 domain containing 3)
- SPAG1 (sperm associated antigen 1)
- SPAG7 (sperm associated antigen 7)
- SPP1 (secreted phosphoprotein 1)
- STX1A (syntaxin 1A)
- TENT4A (terminal nucleotidyltransferase 4A)
- TLCD3A (TLC domain containing 3A)
- TMEM230 (transmembrane protein 230)
- TRIM13 (tripartite motif containing 13)
- VWA7 (von Willebrand factor A domain containing 7)
- ZC3H7B (zinc finger CCCH-type containing 7B)

Down-regulated or lower (35):
EGFR, ARL3, DST, CASP1, CALU, C1orf116, GAL, AHCYL2, ABCE1, EPHB1, ARHGDIA, CUL3, CAPNS1, ODR4, NR0B1, P4HA2, BAD, LAMA4, ACADL, PPWD1, PRKACA, HSPG2, B3GALT1, AQP1, QTMAN,
ANKRD2, KLK13, ANAPC5, ADAMTS7, AKTIP, KCNK15, CACNB1, OXCT1, RECK, INKA2

Gene list: CPC005 VCAP 24H-rhodomyrtoxin b-10.0
